Gene set: NDUFA9
Species: Homo sapiens
Database: Harmonizome dataset LINCS L1000 CMAP CRISPR Knockout Consensus Signatures
Description: NADH dehydrogenase (ubiquinone) 1 alpha subcomplex, 9, 39kDa. The encoded protein is a subunit of the hydrophobic protein fraction of the NADH:ubiquinone oxidoreductase (complex I), the first enzyme complex in the electron transport chain located in the inner mitochondrial membrane. A pseudogene has been identified on chromosome 12. [provided by RefSeq, May 2010] (NCBI Entrez Gene Database, 4704)
Link: https://ncbi.nlm.nih.gov/gene/4704
Set type: gene perturbation
Association: gene-gene associations by differential expression of gene A following perturbation of gene B
Measurement: gene expression by L1000 assay

Increased expression (250):
SCGB1D2 SCGB2A2 LSM5 CD36 CXCL14 IFI27 IFI44L IFIT1 CA2 TACSTD2 TLR4 SCGB2A1 TLCD3A ANK2 CXCL12 DCLK1 IFI44 PRDX2 CASP10 CRIP1 MAP7 GALNT3 AGTR1 FGF13 APOLD1
IFI6 FABP4 SH3YL1 DCN MX1 MGAM ISG15 TM4SF1 ABCA8 NUSAP1 HERC6 FRY EVI2A ECM2 EPCAM AMDHD2 IKZF1 TSPAN8 CD55 ADAMTS1 PCSK5 RIGI SERPINI1 HSPA1A ZDHHC11
PDZK1IP1 KRT1 LAMP5 PDGFD CFD CSTA F2RL1 COL14A1 LTF NTRK2 AZGP1 ADI1 LRRC17 RSAD2 GPR65 SPARCL1 S100A10 AKAP12 PCLAF SLC4A4 F13A1 PTPRN2 P2RY14 DSG1 TCN1
OAS2 HOXC6 PTGER4 ABLIM1 CHN2 FMO1 DNAJA3 FGL2 LGALS2 IFIT3 LYST CLEC2B EGR3 SAMD9 KCTD12 IRF7 S100A4 CRABP2 SORL1 SOCS1 LY96 GIMAP6 TAGLN STC1 SFRP4
ELANE GREM1 CDH1 PRSS8 GALNT6 CPVL CSGALNACT1 CX3CR1 ASPN KLF4 TFF1 TPPP3 S100A9 CRYBG1 CCNG2 KLK7 TGFBR3 CYBRD1 TJP2 SLC16A6 RAPGEF5 MX2 IL6 GOLM1 SPINK5
SLC2A10 DDX60 FMOD ECI2 CAPN3 PDZK1 FYB1 PIP DPP4 DDX10 NIBAN1 HSPB8 S100A14 PLIN2 PPARG GUCY2C AQP3 ENPP2 MNDA PLN AHNAK CILP CCR2 CFI RAP1GAP2
GIMAP4 DYSF GOLGA8H CCP110 HOPX NMU NFE2 PRSS3 TYMS IFI16 QPRT TPK1 CDKN1A IL17RB S100A12 GMPR CANT1 HK2 CENPU BAZ2B ASPA DACH1 SERPINB1 ADAMTS5 BTN3A3
PLXNC1 RGS5 LRP2 LXN AQP1 CRISP3 RIPOR2 IRF9 SUCO ENPEP CCN3 RESF1 SMPDL3A VTCN1 TARP MKNK2 SLC1A1 SLURP1 MYL6B RASSF2 LIMA1 GNG11 MORC4 SPINT1 SERPINB2
CEACAM1 TMT1A ADIPOQ PLAAT3 PDLIM3 XIC ARHGEF3 THBS2 KLK5 HMGB2 OAS3 RBM47 KCNJ15 TENT5A TIMM9 ABAT CPA3 CALML3 CFB CDC42 MB MSRB2 FTL CD86 ANAPC13
SLC17A3 EEF1A2 OLFML1 SOX17 BBOX1 CHST15 HAT1 NCF1C MYB ADGRL4 ZFPM2 HSPA6 HHEX AVL9 EMX2 CD93 COXFA4L2 ACLY CHSY1 TMPRSS4 ADRA2A RTP4 RREB1 CPB1 PPP3CA

Decreased expression (248):
SRC RB1 MAGEA3 FGG ID1 ACOT9 CXCL13 SLC26A2 PFN2 RPS4Y1 NFKBIE STEAP3 SIK1 SDC3 NTS EIF1AY MAGEA12 POU2AF1 TGM2 TXNDC9 ITGA3 GSDME CES1 TMEM158 SCGB1A1
MMP9 DUSP2 HMGB1 FBN2 TNS3 BPIFA1 CP FGB MMP12 ST6GAL1 IGFBP2 GGA1 CD81 CYP24A1 DENND2B HPGD KDM5D KRT13 GNPTAB IPO5 FTH1 FXYD6 FGA AHNAK2 TSPO
PLTP CBS GNA11 TGFB1I1 AKR1B1 ASCL1 LSS CYP27A1 IKBKE DDX3Y ZNF331 CRLF1 LRP12 CLIP3 NR0B1 FADS1 CHKB CRMP1 MMP10 CHIT1 LARS1 C1QB AMIGO2 TBCB RAB13
NUDT11 F3 TLN1 NCAM1 KCNK3 SEMA3C CHST1 ATP8B1 BTG3 CCL20 SLC26A3 FPGS LTA4H SFTPD PPP1CB VSIG4 HAMP CD59 LTBP2 PDE8B BGN LBH IGFBP1 AKR1C2 CCDC85B
CXCL5 TMEM231 HACD1 CD14 RRBP1 PTMS TGFB1 TUBA1A FCN3 PGC B4GALT6 PTCH1 FJX1 EML3 BIK NFAT5 CD52 FBXO11 CD163 NPTX2 GRWD1 ESD CHP1 CNPY3 SORBS3
MACROH2A2 SLC29A1 MUC4 SOD2 FGL1 TIMP3 CYP27B1 BCL3 NRIP3 PIK3R1 AKT3 GTF2H3 SREBF2 RAPSN PCGF2 C1QL1 AHCY RAP2A CXCL1 CIT SNRNP70 NDRG2 SULF1 C1QA PLXNA1
LTBP4 PTK7 VEGFA GNG4 CD38 CDCA4 BAMBI TLE5 PPP1CC NDRG4 WDTC1 IFT81 KCNMB1 PDLIM7 ITGA8 PRELID3B LITAF YEATS4 MOXD1 CXCL9 LAPTM5 WASF1 CHI3L1 TTC3 HP
MYBL1 LAMB3 CHERP VPS51 LIMS2 A2M ORM1 KRT81 ACTL6A PAEP TGFB2 PCSK2 SFTPC TSC22D1 LAMP3 DDX39A TNFAIP3 CAV1 EIF3L MMP7 SLC22A3 KLF10 RGCC EHD2 FOXD1
CD83 RRAS TARDBP KANK2 CPSF1 CCL18 UBE2G2 SH2D2A EPHA3 DCAF16 EHHADH RPS5 PLD3 RIMS3 RELB UBL3 PCP4 NOX1 F2R CIAO3 PLEK2 ADAT1 PAK4 VWA8 ADAMDEC1
WIF1 LSAMP SMAD7 NXPE4 CD151 ID3 NPTXR QPCT FBXW12 SEPTIN6 CD177 MAPKAPK5 CAPNS1 PDE6D TICAM1 OXTR TDO2 LRP1 CKAP2 PIR PTPN11 MFGE8 AP2M1
